# Differentially Rnas Tf Tongue GSE149008 1

Organism: Homo sapiens
Source: Enrichr library RNAseq Automatic GEO Signatures Human
Set type: genes differentially expressed between conditions of a GEO RNA-seq study

Up-regulated or higher (250):
ABCA3, ABCA5, ABCA8, ABRA, ACACB, ACTA1, ACTN2, ADGRB3, ADHFE1, ADPRHL1, ADRA1A, AGBL1, ALDH1A1, ALDH1L1, ALDH2, ALDH6A1, AMD1P3, AMOT, ANKRD2, ANKRD23, ANKS1B, AOX1, ASB10, ASB11, ASB12,
ASB2, ATP1A2, ATP2A1, B3GALT1, BP-2189O9.2, C10orf62, C11orf52, C1orf115, C6, CA3, CA8, CAB39L, CACNA1S, CASQ1, CAVIN2, CCL14, CES1, CFAP91, CHADL, CHPT1, CIPC, CKM, CKMT2, CLGN, CNST,
CNTFR, COBL, COL21A1, COL28A1, COQ8A, CPEB3, CRYAB, CYP4B1, CYP4Z2P, DEPTOR, DHRS7C, DIO3, DLK1, DUSP13B, ECHDC2, ECRG4, EDN3, EEF1A2, EFHD1, EGF, ENO3, ENTREP1, EPHA7, EPHX1, ERBB4,
ETFDH, ETFRF1, F10, FAIM2, FAM107A, FAM149A, FAXDC2, FBXO40, FGF2, FHL1, FHL5, FRMD3, FXYD1, FYCO1, GALNTL6, GDF10, GDF7, GPD1L, GSN, GSTM5, HDAC5, HHATL, HIF3A, HINT3, HMGCS2,
HSPB6, HSPB7, IGSF10, IRX6, JADE1, KEL, KLHL40, KLHL41, LDB3, LGI4, LIFR, LMOD1, LMOD2, LONRF1, LONRF2, MAMDC2, MAOB, MAPT, MB, MT-ND3, MTMR10, MYBPC1, MYH11, MYH2, MYH7,
MYL1, MYL11, MYL2, MYLK4, MYO5C, MYOC, MYOM1, MYOT, MYOZ1, MYPN, MYRIP, NDNF, NDRG2, NFIA, NFIX, NR3C2, NRAP, NRG2, NTF3, NYNRIN, OBSCN, PADI2, PAIP2B, PANK1, PCDH20,
PEBP1, PENK, PERM1, PFKM, PHKB, PI16, PKIA, PLA2G12A, PLIN4, PNPLA7, PPARA, PPARGC1A, PPDPFL, PPM1L, PPP1R3A, PPP1R3C, PPP1R9A, PRG4, PRKAA2, PRKN, PYGM, RAVER2, RBM20, RCOR3, RGL3,
RIC3, RIMS4, RNF112, RORC, RP11-141C7.2, RP11-162P23.2, RP11-505K9.4, RP11-694I15.7, RPL24P8, RRAGD, RYR1, SCARA5, SCN4A, SDHD, SELENBP1, SESN1, SFRP1, SH3BGR, SLC25A4, SLC27A6, SLC2A4, SLC38A3, SLC7A2, SLC9A2, SLN,
SMDT1, SMYD1, SNAP91, SNTG2, SORBS1, SORCS1, SOX13, SPTB, SPTBN4, SRL, STRADB, STXBP6, SVIP, SYBU, SYDE2, SYN2, SYNGR1, SYNM, SYNPO2, SYPL2, TACC2, TATDN2P3, TBX3, TCAP, TCP11L2,
TDRD3, TGFBR3, TLCD4, TLE2, TMEM132C, TMEM150C, TMEM178B, TMOD1, TMT1A, TNNC2, TNNI2, TNXB, TPM2, TRIM54, TRMT9B, USP54, VEGFD, VGLL2, VIT, VPS37D, VSIG10, VXN, XIRP1, ZNF727, ZSCAN18

Down-regulated or lower (250):
SH2D5, MYO1E, LIMK1, SPOCD1, UCN2, TUBB3, TNFRSF18, RUNX3, CYP27B1, MMP3, ADAP2, UBASH3B, LIMA1, BRCA2, CCR7, SULF2, LOXL2, GPR39, PRNP, STING1, LPCAT1, MYO9B, DCBLD1, CD47, RP11-43D4.2,
CYBC1, ARFGAP1, MMP9, ELF4, TPBG, TNFRSF12A, MYO1B, ZAP70, IFI30, EFHD2, TYMP, SHCBP1, SCO2, DNMT1, MMP1, SH2D2A, S100A7A, MFAP2, MGAT2, ZFYVE9P2, ESM1, KRT9, PTPN6, PPP1R18, TNFSF12-TNFSF13,
CYP27C1, MYO5A, HELZ2, SPHK1, LAMC2, PLSCR1, WNT7A, SERPINE1, FOXP3, HMGB3, CCN4, ACTN1, MMP19, OAS3, RPS6KA4, TENM2, IRF9, PCNX3, CD80, USB1, IL7, AGRN, FHAD1, GJB4, MFSD12,
ADGRE2, NLRC5, BMP1, CARD11, RELB, TRIM46, AC067945.3, PYGL, IL24, VAV2, LOX, ADAMTS2, PIF1, SUSD6, IFI16, SIRPA, FBXO39, SLC20A1, KIAA1549L, CLSTN3, IMPDH1, PTGFRN, CGAS, TGFB1, CDH3,
CCNA1, CASK, ADAT1, SURF4, COL16A1, PHLDB2, ABL2, TMSB10, FANCA, DYRK3, RNF19B, DNAH17, TAPBP, CDC25B, CTSC, PTK7, ARPC1B, MSN, MMP14, MVP, PTHLH, MYO10, MICAL2, CPXM1, TNFAIP3,
MMP10, SLC52A2, SCG5, ATP11C, DTX3L, TRAF3IP3, HASPIN, HAPLN3, PIK3CD, ANKLE2, AGTRAP, PARP14, TTC24, FTSJ1, EXT1, LPAR2, CEMIP2, FBLIM1, ACP5, TXLNA, PCED1B, APBA2, CLSPN, ADTRP, ADAMTS4,
MTHFD1L, SH3PXD2B, COL5A3, MYH9, ITGAX, FLNA, OSMR, IL4I1, SIGLEC12, SRPK2, RAC2, GMIP, COL7A1, HSP90AB4P, TCF3, NPL, C10orf55, TNFRSF6B, KLF7, ERP27, YWHAH, FSCN1, PLEKHG2, TMC8, PLAUR,
COTL1, RGS19, EPOP, ADAM12, TNIP3, MMP13, TDO2, INHBA, ZNF415P1, TTPAL, BAX, ADPGK, TACC3, ADAMTS14, FCHO1, UBE2Q2, EGFL6, ADAM8, CORO1A, GPR68, PARP12, PTAFR, FBXO41, TNC, STK10,
TTYH3, GPRIN1, JAK3, ENTPD7, RP11-692N5.2, LGALS3BP, BCL2A1, COL1A1, RUNX1, PLXNA1, NFKBIE, FAT1, NETO2, STAT2, LAMP3, ITGA3, CFL1, MCUB, PARP9, ADAR, CCDC88B, KRT16P6, ICAM1, OAS2, RBP5,
VMP1, RAB31, CHST11, CXCL13, MYO1G, LUZP1, REC8, SHC1, GLDC, PSMC1P10, CNGB1, CPZ, RPSAP52, RBP1, IFI27, BLM, SUSD1, PLAU, ADCY7, PML, COLGALT1, MARCKSL1, COL27A1, BPGM, CHSY1

Study: GSE149008
